Organism: Homo sapiens
Source: Harmonizome dataset LINCS L1000 CMAP Chemical Perturbation Consensus Signatures
Set type: small molecule perturbation
Association: gene-small molecule associations by differential expression of gene following small molecule perturbation
Measurement: gene expression by L1000 assay

Increased expression (4):
- CELF1 (CUGBP Elav-like family member 1)
- ARHGEF26 (Rho guanine nucleotide exchange factor 26)
- MARF1 (meiosis regulator and mRNA stability factor 1)
- HECA (HECA ribonucleoprotein granule regulator)

Decreased expression (11):
POLR2I COX6B1 TBCB TMEM147 CAPNS1 GNA15 ERCC1 RYR1 RHOBTB1 LSM14A SLC28A1

Gene list: BRD-K08482401
